Organism: Homo sapiens
Source: Harmonizome dataset Tahoe Therapeutics Tahoe 100M Perturbation Atlas
Set type: drug perturbation
Association: gene-drug perturbation associations by differential expression of gene following drug perturbation
Measurement: gene expression by RNA-seq

Increased expression (100):
- NKD1 (NKD inhibitor of Wnt signaling pathway 1)
- DSPP (dentin sialophosphoprotein)
- EEF2 (eukaryotic translation elongation factor 2)
- HSP90B1 (heat shock protein 90 beta family member 1)
- MYH9 (myosin heavy chain 9)
- AOPEP (aminopeptidase O (putative))
- KDM3A (lysine demethylase 3A)
- MATR3 (matrin 3)
- ITPR2 (inositol 1,4,5-trisphosphate receptor type 2)
- ENO1 (enolase 1)
- FTH1 (ferritin heavy chain 1)
- PTPN14 (protein tyrosine phosphatase non-receptor type 14)
- RPL26 (ribosomal protein L26)
- HSPA8 (heat shock protein family A (Hsp70) member 8)
- RSL1D1 (ribosomal L1 domain containing 1)
- MACC1 (MET transcriptional regulator MACC1)
- TPT1 (tumor protein, translationally-controlled 1)
- EIF4B (eukaryotic translation initiation factor 4B)
- KRT18 (keratin 18)
- RPS3 (ribosomal protein S3)
- BHLHE40 (basic helix-loop-helix family member e40)
- KDM7A (lysine demethylase 7A)
- HSP90AB1 (heat shock protein 90 alpha family class B member 1)
- RASSF6 (Ras association domain family member 6)
- EEF1A1 (eukaryotic translation elongation factor 1 alpha 1)
- TGFBR2 (transforming growth factor beta receptor 2)
- CEMIP2 (cell migration inducing hyaluronidase 2)
- PLEC (plectin)
- CANX (calnexin)
- ERRFI1 (ERBB receptor feedback inhibitor 1)
- TOP2B (DNA topoisomerase II beta)
- RPS18 (ribosomal protein S18)
- RPL4 (ribosomal protein L4)
- SPRED2 (sprouty related EVH1 domain containing 2)
- NPM1 (nucleophosmin 1)
- P4HA1 (prolyl 4-hydroxylase subunit alpha 1)
- BRWD3 (bromodomain and WD repeat domain containing 3)
- SNX9 (sorting nexin 9)
- GCC2 (GRIP and coiled-coil domain containing 2)
- KIZ (kizuna centrosomal protein)
- LDHA (lactate dehydrogenase A)
- ARHGEF12 (Rho guanine nucleotide exchange factor 12)
- JUN (Jun proto-oncogene, AP-1 transcription factor subunit)
- ESYT2 (extended synaptotagmin 2)
- OGA (O-GlcNAcase)
- YBX1 (Y-box binding protein 1)
- TRAF5 (TNF receptor associated factor 5)
- DDIT4 (DNA damage inducible transcript 4)
- PPP1R15A (protein phosphatase 1 regulatory subunit 15A)
- SF3B1 (splicing factor 3b subunit 1)
- SLC25A36 (solute carrier family 25 member 36)
- GOLGB1 (golgin B1)
- MKI67 (marker of proliferation Ki-67)
- VGLL4 (vestigial like family member 4)
- EIF1 (eukaryotic translation initiation factor 1)
- SPTBN1 (spectrin beta, non-erythrocytic 1)
- ST13 (ST13 Hsp70 interacting protein)
- RAD21 (RAD21 cohesin complex component)
- BTG1 (BTG anti-proliferation factor 1)
- PHF3 (PHD finger protein 3)
- CALM2 (calmodulin 2)
- RPS2 (ribosomal protein S2)
- RERE (arginine-glutamic acid dipeptide repeats)
- PPL (periplakin)
- MARCHF6 (membrane associated ring-CH-type finger 6)
- RPS7 (ribosomal protein S7)
- TXNIP (thioredoxin interacting protein)
- HSPA5 (heat shock protein family A (Hsp70) member 5)
- HNRNPA1 (heterogeneous nuclear ribonucleoprotein A1)
- SRRM2 (serine/arginine repetitive matrix 2)
- PJA2 (praja ring finger ubiquitin ligase 2)
- RPS6KA3 (ribosomal protein S6 kinase A3)
- MGAT5 (alpha-1,6-mannosylglycoprotein 6-beta-N-acetylglucosaminyltransferase)
- EIF3A (eukaryotic translation initiation factor 3 subunit A)
- MINDY2 (MINDY lysine 48 deubiquitinase 2)
- SF3B2 (splicing factor 3b subunit 2)
- PGK1 (phosphoglycerate kinase 1)
- SEMA3A (semaphorin 3A)
- TNFRSF10B (TNF receptor superfamily member 10b)
- RPL14 (ribosomal protein L14)
- RLF (RLF zinc finger)
- RPL3 (ribosomal protein L3)
- TMF1 (TATA element modulatory factor 1)
- BZW1 (basic leucine zipper and W2 domains 1)
- KARS1 (lysyl-tRNA synthetase 1)
- GOLGA4 (golgin A4)
- ABHD2 (abhydrolase domain containing 2, acylglycerol lipase)
- HADHA (hydroxyacyl-CoA dehydrogenase trifunctional multienzyme complex subunit alpha)
- JMJD1C (jumonji domain containing 1C)
- LAMB3 (laminin subunit beta 3)
- RACK1 (receptor for activated C kinase 1)
- SNRNP200 (small nuclear ribonucleoprotein U5 subunit 200)
- GFPT1 (glutamine--fructose-6-phosphate transaminase 1)
- PDGFA (platelet derived growth factor subunit A)
- AHNAK (AHNAK nucleoprotein)
- ITGB1 (integrin subunit beta 1)
- TPR (translocated promoter region, nuclear basket protein)
- NT5C3A (5'-nucleotidase, cytosolic IIIA)
- RAB1A (RAB1A, member RAS oncogene family)
- H1-4 (H1.4 linker histone, cluster member)

Decreased expression (100):
TMSB10 NAV2 SLC2A3 INTS6 VCL SDK1 CCND1 ROBO2 ACTG1 HMGA1 PTMA NFAT5 PFN1 SLC38A2 CDK6 ACTN4 HSP90AA1 MRPS6 CBX3 SLC5A3 PHLDA1 LIMS1 PDE4D PPFIBP1 ANO1
POTEF RPS19 GMDS FLNB NPAS2 RCOR1 ADGRL2 NSMF ASPH TNIK UBAP2 ACTN1 IMMP2L ATP1A4 RPS21 HNRNPA2B1 PCBP2 MAML2 NUCKS1 SLC1A5 SMURF2 RPL23 GNB1 HMGB1 LRMDA
PKM CBX5 VIM LOC102724023 PHF14 FARP1 TMEM123 CDKAL1 SMC4 LRPPRC ITGB4 MED13 RAD51B DST EXOC4 VOPP1 TRMT11 ATRX RPLP2 SLC2A1 RPL28 SMARCC1 EGR1 RPS23 ZSWIM6
PDLIM5 LAMA4 CUX1 EIF4G2 ASTN2 GATAD2A RPS6 GNAS CHST11 TBC1D8 PABPC1 TUBA1B TRA2B RPS14 MTHFD1L EIF2S3 SERBP1 GLS2 RPL18 SRPK2 IPO7 SFPQ ERBIN RBP1 RPL32

Set: Tofacitinib (citrate)_SW480
Tofacitinib (citrate) perturbation in SW480 cell line (Tahoe Therapeutics)
